NFE2L2 KO MOUSE GSE18344 CREEDSID GENE 965 DOWN
Mus musculus (genes given as human orthologs), ChEA3 benchmark signatures

Content: genes that go down after a single transcription factor is knocked out, knocked down or overexpressed (GEO study)

Genes (350):
ABCC3, AHSP, SMIM5, PLA2G4B, P2RX7, ANKRD33B, KHDRBS3, OTUB1, PLOD3, REEP6, ALAS2, TPPP3, IGHG3, IL34, RNU7-1, SLC25A22, CTXN1, AGAP3, MAPK8IP1, CEBPB, RPS4XP3, TEKT1, CD79A, GPBP1L1, MT3,
GPX2, UCHL1, ITGB4, RAB1B, ARPC4, COXFA4L2, GTF2H3, MAPRE3, MAN2B2, TTC9, LDHD, ENTPD5, ACSF3, DHX34, GP2, ARAP1, LAD1, IKBKE, CBR3, SLC7A11, SOD3, PGLYRP1, SSTR4, SPI1, NUDT11,
PLPPR2, DOLPP1, ELF3, UBE2O, ABCB6, CDKN2A, LRRC18, PIM2, NCKAP5, MGST2, COXFA4, LYPD2, CRELD1, GDF10, PFN1, PPP1R10, ABCC4, ENO2, DNALI1, SLC39A4, GSTP1, MAPK15, NCLN, KIT, PRDX6,
BPIFA1, HRAS, GXYLT2, MISP, PLA2G2D, MAP4K2, LYPD6B, APBA3, RBP4, ATP2A3, THNSL2, LPCAT4, PLK3, TMEM182, ADH7, CNNM2, COQ8B, MYC, CDHR4, CENPB, CIDEC, CCDC122, FOXJ1, GSTM1, ACSM1,
PGD, PLA2G15, PPBP, SLC39A11, GATD1, RGL3, GGT1, PTGR1, ANKRD63, IGHM, AKAP14, EHMT2, FAM3D, TMC5, ADI1, SACK1E, GSTM2, NR1H3, PARVG, TNFAIP2, BPNT1, CMBL, ABCC1, PTMS, LY9,
ANGPTL1, TMEM205, PADI2, GHDC, TSNAXIP1, AOX1, XXYLT1, PDIA4, SLC36A1, CFP, SCAF1, TALDO1, PLIN3, BNIPL, SDF2L1, CTSE, ARTN, PCP4L1, SLC16A11, MYB, SLC13A2, OSGIN1, THEM6, ZBTB12, ARL8A,
SAA1, CEP131, GCLM, ATOH8, BTD, STAC2, GSTO1, RASAL3, PRKAR2B, CWC22, LIG1, DYNLT4, CAPN1, STARD3NL, LTBP4, AP4M1, KRT79, TBXAS1, REG3G, KRT85, BAG2, BTK, JCHAIN, NR1D1, PON1,
PTK7, TMEM231, SLC40A1, KIF26B, MARCO, FETUB, CNP, CFD, LRRC26, SPTA1, D2HGDH, MLF1, IGHG1, ACOX2, ITGAX, ARF5, CD19, IGFBP3, FZD7, UGDH, MZB1, SYT5, GNMT, FADS2, DYDC2,
RNF128, H3C3, GCLC, SLC5A6, TXNRD1, NQO1, IGK, VASH2, SLC48A1, HSPA1A, VARS1, HTR2B, UNC13D, TMEM38A, UGT1A10, WNT4, DEAF1, RASSF6, ADCYAP1R1, GDF15, KIF9, SLC11A1, PPP1R35, NUMBL, GATA5,
TRIOBP, RTL6, LRATD1, SIGLEC5, HSPB7, CLEC4D, TMEM35A, ECM1, ANKRD66, HAUS8, JOSD2, TMEM59L, SAXO4, ALDH3B1, TTYH2, IER5, CREG1, CCAR2, G6PC3, TM4SF5, NFE2L2, SLC25A10, HMOX1, FBXO21, SORBS3,
ADA, HACD4, FGG, B3GNT3, TMEM238, IGFBP2, HAS1, BLVRB, AGR3, ALDH3A1, PGAM2, ADORA1, GSTA3, MEIG1, SPAG8, GSTA1, SYTL1, SPC24, CSF2RBP1, HSPA1B, FCGRT, MDH1B, TLE5, AGR2, ZDHHC1,
KLHL42, B3GNT8, BBOF1, LRRC23, TMEM150A, RGS11, TTC21A, SEPTIN9, PPARG, HEPACAM2, CKB, CENPI, ACADS, HSPH1, CCDC57, PIR, FABP7, ERLN, ME1, TRIM29, ARHGDIG, GIPC1, PDK2, MNS1, ARHGDIA,
GSR, SLC23A2, NPPA, CDA, SLC35C1, MEST, CXCL5, IKBKG, IL36G, FAM216B, SLC27A3, CCDC40, C5AR1, TKT, SLC1A4, MCOLN3, TFEC, GTPBP6, APLNR, PLD3, GSS, TCEA3, GSTA2, NUDT8, HEPACAM,
VEGFB, LBP, TEKT4, EFCAB10, CFAP52, AGRP, XPR1, SPTSSB, SRXN1, AGPAT1, RCC2, HSPA2, ZDHHC24, EPHX1, SP3, LRGUK, KLK11, ADIPOQ, HPN, BPIFB1, DPP7, CHAD, IL6, CSK, CR2
